CRCGN015_MCF10A.WT.HP_24H:B21
Homo sapiens, Harmonizome dataset Carcinogenome Chemical Perturbation Carcinogenicity Signatures

dibenz(a,h)anthracene 10.95 um perturbation at 24 h in MCF10A.WT.HP (Carcinogenome)

Set type: small molecule perturbation
Association: gene-small molecule perturbation associations by differential expression of gene following small molecule perturbation
Measurement: gene expression by L1000 assay

Increased expression (4):
TIPARP, DHDDS, STK10, IL1B

Decreased expression (3):
- SLC5A6 (solute carrier family 5 member 6)
- RPA3 (replication protein A3)
- HEATR1 (HEAT repeat containing 1)
